Organism: Homo sapiens
Source: Harmonizome dataset NIBR DRUG-seq U2OS MoA Box Gene Expression Profiles
Set type: drug perturbation
Association: gene-drug perturbation associations by differential expression of gene following drug perturbation
Measurement: gene expression by RNA-seq

Increased expression (90):
TIMP1, C12orf57, LGALS1, RPL18, PPDPF, COX8A, RPS5, EIF5AL1, ATOX1, TMEM9, RPS15, RUVBL2, PYCR1, NDUFA11, ROMO1, NDUFB10, KRT17, SCAND1, MZT2B, RPL38, RPL18A, PSMC3, GPC1, CDC20, IMPDH2,
BLVRB, SEC61A1, MZT2A, SNRPB, TBCB, PCOLCE, TUBB4B, BCS1L, S100A9, SERP1, UTS2B, MPG, ACAP1, MVP, FES, COX5B, NAA38, RPL37A, LMNA, MYL6, RPL28, RABAC1, ELOB, C19orf33, PHPT1,
NDUFA13, RYR2, PFN1, TPM2, UBC, TMEM160, SNRPD2, HSPB1, CCNI, NUDT22, KIF22, BCAR1, COX6B1, AP1M1, GADD45GIP1, GSTP1, BOP1, PSMB6, VPS28, TMEM109, HSD17B10, ADRM1, S100A2, TSPO, CDT1,
GAPDH, NDUFB7, AKAP8L, KEAP1, SNRPA, FSTL3, STX10, HMGA1, SSNA1, KRT18, APEH, S100A6, EXOSC4, MFAP2, LSM7

Decreased expression (144):
TMEM230, TUBB6, TAF1D, PPP2R5E, TPT1, MCCC2, TGFB2, VBP1, DEK, MTHFD2, DYM, PRDX3, MZT1, NEDD4, BIRC6, EPB41L5, MORF4L1, MRPL42, ADGRA3, DERA, USP9X, GTF2A2, SRFBP1, FSTL1, RPL7,
SRSF9, PPM1A, MOCS2, SPAG9, NAPG, MED4, POLR1B, YWHAQ, MEAF6, B2M, TCERG1, OLA1, CYB5R4, FHL2, CCNG1, SRSF2, PSMD10, KTI12, C11orf71, EIF2S2, CBX3, EIF1, RBM12, GINS3, LRRC37B,
PHLPP2, PLIN2, UBE2I, SMG1, ACTR3, RETREG3, AGPS, PCNP, PCLAF, RNF213, PRNP, KTN1, KBTBD2, GBE1, PEBP1, RAN, ARL6IP5, BCL11A, IBA57, OTUD3, TYMS, SENP2, CLOCK, WAPL, RNF103-CHMP3,
ZNF830, ADD3, C12orf75, MAD2L1, TMPO, GPC4, BUB1B, C14orf119, TCP1, RBM25, SND1, ABT1, ACTG1, PARG, ATMIN, NSD3, FBXO28, PRCC, GADD45A, TM9SF3, ST6GALNAC5, RHOA, TFRC, SMAP1, YAF2,
SUDS3, YBX1, CNBP, CAPZA1, DNAJB11, MORF4L2, RPL5, PKIB, ZBTB3, MAGEA4, CANX, POLE3, ABL2, EXOC5, VAMP8, CDC50A, STMN1, ZNF703, ERBIN, COX11, PRCP, RRM2, PLEKHA8, LSM5, CDC23,
CYCS, NT5DC3, COMMD3-BMI1, RPL9, TAF11, WWTR1, INVS, SLC39A14, NAB1, UBP1, AP4E1, DNAJC10, FAM117A, SCHIP1, EARS2, GREM1, ALG14, CKAP2, CSTF1

Gene set: AF-12-IW93_0.01uM
Dose=0.01uM, 5-(2,4-Dichlorobenzyl)-2-(2-pyridinyl)-4,6-pyrimidinediamine, Hepcidin (LEAP-1) Antagonists;Antianemic;Ferroportin antagonist targeting SLC40A1 (Novartis, 3379829)
Link: https://pubchem.ncbi.nlm.nih.gov/compound/3379829
